Gene set: Genes Down-Regulated In HD Fibroblasts Treated With ZFP-A Vs Control GSE127820
Species: Homo sapiens
Database: Enrichr library HDSigDB Human 2021
Study: GSE127820
Set type: gene signatures collected for Huntington's disease research
Resource: https://www.hdinhd.org/

Genes (26):
ABHD15, BAALC, CITED4, CRYAB, ESYT1, FRMD5, GLS, HINT2, HNRNPDL, HTT, ISG20, LAYN, MAB21L1, MGLL, NAP1L3, PDE7B, PHKG2, PIK3CD, PIP4P2, RDH14, S1PR3, STC1, STEAP1, STEAP1B, THAP11,
TP53I13
